Medroxyprogesterone acetate_NCI-H23
Homo sapiens, Harmonizome dataset Tahoe Therapeutics Tahoe 100M Perturbation Atlas

Medroxyprogesterone acetate perturbation in NCI-H23 cell line (Tahoe Therapeutics)

Set type: drug perturbation
Association: gene-drug perturbation associations by differential expression of gene following drug perturbation
Measurement: gene expression by RNA-seq

Increased expression (100):
AKAP12, GRAMD1B, TXNRD1, EEF1G, SLC2A3, ERRFI1, YBX3, EEF2, GAPDH, ERO1A, CCNL1, PGK1, PDE10A, SHC1, PDIA3, LATS2, TMEM41B, EGR1, RTN4, ACTG1, PKM, KPNA4, FTH1, STAT3, ARID1A,
MMP12, ICAM1, STC1, SF3B1, NAMPT, SCD, SEMA4B, KCMF1, ATP11A, PTPN12, CRIM1, RUSC2, SGK1, THSD4, PDE4D, NUP58, LDHA, ATP13A3, KDM7A, ITGB5, YAP1, PRKRIP1, BIRC3, FAM13A, NUFIP2,
RPS2, PHLDA1, NACA, PYGL, IFI6, ARRDC3, CLTC, ANXA5, GABARAPL1, ADGRG6, ARPC2, PTP4A1, CTTNBP2NL, B4GALT5, UBE2D3, WNK1, PPME1, LMAN1, MAP3K14, AGO2, ADAR, KLF7, SCAF11, FOSL2, MSN,
APP, LOXL2, AGRN, PFKFB4, EGLN1, DCBLD2, FLNA, WSB1, RNF216, BNIP3, SINHCAF, ARHGEF11, PLS3, SNAP25, NFAT5, XPO1, MYC, PTBP1, MYO6, NUP155, SEC24A, RNF145, AGFG1, PRKCE, P4HB

Decreased expression (100):
- TMSB10 (thymosin beta 10)
- PTMA (prothymosin alpha)
- HSP90AB1 (heat shock protein 90 alpha family class B member 1)
- VIM (vimentin)
- HNRNPA2B1 (heterogeneous nuclear ribonucleoprotein A2/B1)
- NPM1 (nucleophosmin 1)
- HERC4 (HECT and RLD domain containing E3 ubiquitin protein ligase 4)
- RPS3 (ribosomal protein S3)
- RPL26 (ribosomal protein L26)
- IMMP2L (inner mitochondrial membrane peptidase subunit 2)
- AEBP2 (AE binding protein 2)
- RPS8 (ribosomal protein S8)
- EIF4A1 (eukaryotic translation initiation factor 4A1)
- TAS2R14 (taste 2 receptor member 14)
- RPS21 (ribosomal protein S21)
- RPL5 (ribosomal protein L5)
- LRPPRC (leucine rich pentatricopeptide repeat containing)
- ITGB1 (integrin subunit beta 1)
- RPS27A (ribosomal protein S27a)
- RPL31 (ribosomal protein L31)
- NAP1L1 (nucleosome assembly protein 1 like 1)
- WNT2B (Wnt family member 2B)
- ASH1L (ASH1 like histone lysine methyltransferase)
- HSP90AA1 (heat shock protein 90 alpha family class A member 1)
- RPL12 (ribosomal protein L12)
- VCL (vinculin)
- INTS6 (integrator complex subunit 6)
- HNRNPH1 (heterogeneous nuclear ribonucleoprotein H1)
- RPL23 (ribosomal protein L23)
- UBC (ubiquitin C)
- DNAJA1 (DnaJ heat shock protein family (Hsp40) member A1)
- CALM2 (calmodulin 2)
- RBM39 (RNA binding motif protein 39)
- PCBP2 (poly(rC) binding protein 2)
- NUCKS1 (nuclear casein kinase and cyclin dependent kinase substrate 1)
- EHBP1 (EH domain binding protein 1)
- USP34 (ubiquitin specific peptidase 34)
- XRCC5 (X-ray repair cross complementing 5)
- RPL11 (ribosomal protein L11)
- ZSWIM6 (zinc finger SWIM-type containing 6)
- STAU1 (staufen double-stranded RNA binding protein 1)
- TPT1 (tumor protein, translationally-controlled 1)
- RPL19 (ribosomal protein L19)
- CDK12 (cyclin dependent kinase 12)
- RPL37A (ribosomal protein L37a)
- DEK (DEK proto-oncogene)
- RPS24 (ribosomal protein S24)
- AHNAK (AHNAK nucleoprotein)
- EIF5B (eukaryotic translation initiation factor 5B)
- FBXO11 (F-box protein 11)
- NIPBL (NIPBL cohesin loading factor)
- CCT4 (chaperonin containing TCP1 subunit 4)
- ATXN1 (ataxin 1)
- S100A10 (S100 calcium binding protein A10)
- RPS12 (ribosomal protein S12)
- ARL6IP1 (ARL6 interacting reticulophagy regulator 1)
- HOMER1 (homer scaffold protein 1)
- YWHAB (tyrosine 3-monooxygenase/tryptophan 5-monooxygenase activation protein beta)
- MTHFD1L (methylenetetrahydrofolate dehydrogenase (NADP+ dependent) 1 like)
- CUX1 (cut like homeobox 1)
- SERINC3 (serine incorporator 3)
- CAP1 (cyclase associated actin cytoskeleton regulatory protein 1)
- RPL32 (ribosomal protein L32)
- PDLIM5 (PDZ and LIM domain 5)
- ERC1 (ELKS/RAB6-interacting/CAST family member 1)
- CLIP1 (CAP-Gly domain containing linker protein 1)
- PRELID2 (PRELI domain containing 2)
- MED13 (mediator complex subunit 13)
- LRRC23 (leucine rich repeat containing 23)
- CAPZB (capping actin protein of muscle Z-line subunit beta)
- YBX1 (Y-box binding protein 1)
- PRRC2C (proline rich coiled-coil 2C)
- MT2A (metallothionein 2A)
- NABP1 (nucleic acid binding protein 1)
- KCNQ5 (potassium voltage-gated channel subfamily Q member 5)
- RPS15 (ribosomal protein S15)
- RSF1 (remodeling and spacing factor 1)
- SLC4A7 (solute carrier family 4 member 7)
- TOP1 (DNA topoisomerase I)
- MBD5 (methyl-CpG binding domain protein 5)
- HLA-B (major histocompatibility complex, class I, B)
- KHSRP (KH-type splicing regulatory protein)
- EIF4G3 (eukaryotic translation initiation factor 4 gamma 3)
- NHS (NHS actin remodeling regulator)
- RPS17 (ribosomal protein S17)
- IER3 (immediate early response 3)
- RYR3 (ryanodine receptor 3)
- EIF1 (eukaryotic translation initiation factor 1)
- TRA2A (transformer 2 alpha homolog)
- SSB (small RNA binding exonuclease protection factor La)
- TAF15 (TATA-box binding protein associated factor 15)
- RPS5 (ribosomal protein S5)
- ZBTB20 (zinc finger and BTB domain containing 20)
- RPS19 (ribosomal protein S19)
- TFPI2 (tissue factor pathway inhibitor 2)
- RPL7A (ribosomal protein L7a)
- PPP4R3B (protein phosphatase 4 regulatory subunit 3B)
- RBM25 (RNA binding motif protein 25)
- MACF1 (microtubule actin crosslinking factor 1)
- LOC102724023 (glutamine amidotransferase class 1 domain containing 3B)
